Organism: Homo sapiens
Source: Enrichr library LINCS L1000 Chem Pert
Set type: genes differentially expressed after treatment with a drug or compound
Resource: https://clue.io/

Up-regulated or higher (138):
ELAVL1, PLXNA1, PODXL, SRC, CLBA1, SQLE, PLCE1, SYNGR3, SLC27A3, AMZ2, C2CD5, SMC1A, ARID5A, UBE2C, CA4, SLC35E2A, DYNC2LI1, CBLL1, CTF1, RPL31, LINC03124, GTSE1, PON1, RABL6, COL1A1,
BCR, NRG1, CEP83, CYP2W1, SLC22A1, CNTFR, PCDH7, SLC38A6, PLSCR2, FBXO9, MVB12B, SMNDC1, ACSF2, MAIP1, COL8A2, RFX1, POP5, EDA, ALDOB, RIMS2, RBM15B, RHOV, SLC35E1, DNAH9, SRGN,
EDRF1, CCDC144A, SLC30A10, IFT81, POLD4, PLXDC1, DCAF10, MNAT1, SSTR3, ERC2, PLOD2, GREM2, GDI2, THAP11, DNMT3L, BTF3P11, CDHR1, HDGFL3, CCT6A, SPPL2B, GRID2, HSD17B11, APEH, GPD2, SLC22A5,
PLSCR4, POLR3F, SPN, AP2S1, ADH5, PLS3, GRM4, SIKE1, ATP11A, PLP1, PTK2B, PEA15, DRD2, NPM1, KIF5C, APOE, SERPINB3, CLEC11A, C5, CDH3, RNASEH2A, HDAC6, PLS1, SNAPC3, PLVAP,
BCL2L14, ASRGL1, CAPNS1, SLC38A7, SRPK3, DICER1, SLC29A1, CEP76, GYS1, ADAM23, CCZ1, PKP3, CIB2, JUN, EPOR, PLXNB1, CPD, PLTP, TRIM13, UNC93B1, ERLIN1, GAL, SOD2, CPA4, PTMA,
POLR2J, SLC3A2, CCL25, DPT, SPINK2, AKR1C2, SNCA, ADCY2, RFPL2, EMILIN1, PPP1R14B, NQO2, PODNL1

Down-regulated or lower (47):
AADAC ADRA1A AHCYL2 ALOX5AP ARHGAP33 ARID5B ARSD ATP5MJ BBIP1 BCL7A BZW1 CACNA1I CCL18 CCL5 CCND3 CDC14B CDC27 CDK5RAP3 CFAP68 CFLAR CLEC7A COX5B CREBL2 CUL4B DKK3
EIF5A FAM234B GOLGA1 HBB ID3 ID4 IL16 INTS9 ITCH ITGA6 LDAH LPCAT4 LYRM1 MYO1F NOP14-AS1 PDE4DIP PLEKHH3 PPWD1 PWP1 TMEM230 TSKU ZNF10

Gene list: CPC006 HA1E 6H-rottlerin ncgc00025228-11-9.68
